Gene set: benperidol-4781
Species: Homo sapiens
Database: Harmonizome dataset CMAP Signatures of Differentially Expressed Genes for Small Molecules
Set type: small molecule perturbation
Association: gene-small molecule associations by differential expression of gene following small molecule perturbation
Measurement: gene expression by microarray

Increased expression (97):
- ABCB9 (ATP binding cassette subfamily B member 9)
- AKR1C4 (aldo-keto reductase family 1 member C4)
- ALOX5AP (arachidonate 5-lipoxygenase activating protein)
- ANP32A-IT1 (ANP32A intronic transcript 1)
- AREG (amphiregulin)
- ATP2A2 (ATPase sarcoplasmic/endoplasmic reticulum Ca2+ transporting 2)
- BDKRB2 (bradykinin receptor B2)
- BGLAP (bone gamma-carboxyglutamate protein)
- BGN (biglycan)
- BRINP2 (BMP/retinoic acid inducible neural specific 2)
- CALD1 (caldesmon 1)
- CCDC106 (coiled-coil domain containing 106)
- CCDC57 (coiled-coil domain containing 57)
- CD1E (CD1e molecule)
- CDK17 (cyclin dependent kinase 17)
- CEACAM5 (CEA cell adhesion molecule 5)
- CNIH3 (cornichon family AMPA receptor auxiliary protein 3)
- COL1A2 (collagen type I alpha 2 chain)
- CTIF (cap binding complex dependent translation initiation factor)
- CYP2W1 (cytochrome P450 family 2 subfamily W member 1)
- CYTH1 (cytohesin 1)
- DHODH (dihydroorotate dehydrogenase (quinone))
- DICER1 (dicer 1, ribonuclease III)
- DMWD (DM1 locus, WD repeat containing)
- DNMT3A (DNA methyltransferase 3 alpha)
- DOCK9 (dedicator of cytokinesis 9)
- DRD2 (dopamine receptor D2)
- ELK3 (ETS transcription factor ELK3)
- EMID1 (EMI domain containing 1)
- EPN1 (epsin 1)
- ERCC2 (ERCC excision repair 2, TFIIH core complex helicase subunit)
- FGFR1 (fibroblast growth factor receptor 1)
- FYN (FYN proto-oncogene, Src family tyrosine kinase)
- FZR1 (fizzy and cell division cycle 20 related 1)
- GCNT2 (glucosaminyl (N-acetyl) transferase 2 (I blood group))
- GNGT1 (G protein subunit gamma transducin 1)
- GUSBP3 (GUSB pseudogene 3)
- H1-6 (H1.6 linker histone, cluster member)
- HFE (homeostatic iron regulator)
- HHLA1 (HHLA1 neighbor of OC90)
- HOXA4 (homeobox A4)
- HPCA (hippocalcin)
- HTR7 (5-hydroxytryptamine receptor 7)
- HYI (hydroxypyruvate isomerase (putative))
- IFNA16 (interferon alpha 16)
- IFNA6 (interferon alpha 6)
- IL1R2 (interleukin 1 receptor type 2)
- IL1RN (interleukin 1 receptor antagonist)
- INHBA (inhibin subunit beta A)
- INHBE (inhibin subunit beta E)
- IRF4 (interferon regulatory factor 4)
- KANK1 (KN motif and ankyrin repeat domains 1)
- KCNH2 (potassium voltage-gated channel subfamily H member 2)
- KDM8 (lysine demethylase 8 (putative))
- KSR1 (kinase suppressor of ras 1)
- MAPK7 (mitogen-activated protein kinase 7)
- MBL2 (mannose binding lectin 2)
- MEAK7 (MTOR associated protein MEAK7)
- MECOM (MDS1 and EVI1 complex locus)
- MEGF6 (multiple EGF like domains 6)
- MUC5B (mucin 5B, oligomeric mucus/gel-forming)
- NCR2 (natural cytotoxicity triggering receptor 2)
- NF1 (neurofibromin 1)
- NLRP3 (NLR family pyrin domain containing 3)
- NPFF (neuropeptide FF-amide peptide precursor)
- OLFML2A (olfactomedin like 2A)
- OR10C1 (olfactory receptor family 10 subfamily C member 1)
- PDK1 (pyruvate dehydrogenase kinase 1)
- PEG10 (paternally expressed 10)
- PGGHG (protein-glucosylgalactosylhydroxylysine glucosidase)
- POU1F1 (POU class 1 homeobox 1)
- PPP1R15A (protein phosphatase 1 regulatory subunit 15A)
- PRDX2 (peroxiredoxin 2)
- RAB27B (RAB27B, member RAS oncogene family)
- RABGAP1 (RAB GTPase activating protein 1)
- RAPGEF2 (Rap guanine nucleotide exchange factor 2)
- SDHD (succinate dehydrogenase complex subunit D)
- SERPINB13 (serpin family B member 13)
- SLC16A5 (solute carrier family 16 member 5)
- SLC24A1 (solute carrier family 24 member 1)
- SLC52A1 (solute carrier family 52 member 1)
- SPN (sialophorin)
- SPOCK2 (SPARC (osteonectin), cwcv and kazal like domains proteoglycan 2)
- SRC (SRC proto-oncogene, non-receptor tyrosine kinase)
- SRP72 (signal recognition particle 72)
- STOML1 (stomatin like 1)
- SYMPK (symplekin scaffold protein)
- TIMELESS (timeless circadian regulator)
- TMEM212 (transmembrane protein 212)
- TNK2 (tyrosine kinase non receptor 2)
- TPSB2 (tryptase beta 2)
- TREX1 (three prime repair exonuclease 1)
- TRIB2 (tribbles pseudokinase 2)
- ZFPL1 (zinc finger protein like 1)
- ZNF589 (zinc finger protein 589)
- ZNF76 (zinc finger protein 76)
- ZSCAN32 (zinc finger and SCAN domain containing 32)

Decreased expression (100):
- AGPAT5 (1-acylglycerol-3-phosphate O-acyltransferase 5)
- AKTIP (AKT interacting protein)
- ANKRA2 (ankyrin repeat family A member 2)
- ARHGAP12 (Rho GTPase activating protein 12)
- ASAP1 (ArfGAP with SH3 domain, ankyrin repeat and PH domain 1)
- ASB7 (ankyrin repeat and SOCS box containing 7)
- ASPM (assembly factor for spindle microtubules)
- AUH (AU RNA binding methylglutaconyl-CoA hydratase)
- BPNT2 (3'(2'), 5'-bisphosphate nucleotidase 2)
- C9orf40 (chromosome 9 open reading frame 40)
- CALCOCO1 (calcium binding and coiled-coil domain 1)
- CARMIL1 (capping protein regulator and myosin 1 linker 1)
- CDKN3 (cyclin dependent kinase inhibitor 3)
- CEP97 (centrosomal protein 97)
- COMMD10 (COMM domain containing 10)
- CTNNBIP1 (catenin beta interacting protein 1)
- CYB5R4 (cytochrome b5 reductase 4)
- DNA2 (DNA replication helicase/nuclease 2)
- DNAAF2 (dynein axonemal assembly factor 2)
- DPY19L4 (dpy-19 like 4)
- EOGT (EGF domain specific O-linked N-acetylglucosamine transferase)
- ERBIN (erbb2 interacting protein)
- ERCC6L (ERCC excision repair 6 like DNA helicase)
- EXO1 (exonuclease 1)
- FAIM (Fas apoptotic inhibitory molecule)
- FAM13B (family with sequence similarity 13 member B)
- FAM3C (FAM3 metabolism regulating signaling molecule C)
- FASTKD5 (FASTK mitochondrial RNA regulator 5)
- FBXL2 (F-box and leucine rich repeat protein 2)
- FBXO5 (F-box protein 5)
- FZD3 (frizzled class receptor 3)
- GDE1 (glycerophosphodiester phosphodiesterase 1)
- GET1 (guided entry of tail-anchored proteins factor 1)
- GPHN (gephyrin)
- HP1BP3 (heterochromatin protein 1 binding protein 3)
- INPP5K (inositol polyphosphate-5-phosphatase K)
- ISOC1 (isochorismatase domain containing 1)
- ITFG1 (integrin alpha FG-GAP repeat containing 1)
- KIF23 (kinesin family member 23)
- LZTR1 (leucine zipper like post translational regulator 1)
- MAD2L1 (mitotic arrest deficient 2 like 1)
- MAGOH (mago homolog, exon junction complex subunit)
- MANEA (mannosidase endo-alpha)
- MAP4K3 (mitogen-activated protein kinase kinase kinase kinase 3)
- MAT2B (methionine adenosyltransferase 2 non-catalytic beta subunit)
- MCUB (mitochondrial calcium uniporter dominant negative subunit beta)
- MED17 (mediator complex subunit 17)
- MGC12488
- MPC1 (mitochondrial pyruvate carrier 1)
- MTERF1 (mitochondrial transcription termination factor 1)
- NAE1 (NEDD8 activating enzyme E1 subunit 1)
- NCAM2 (neural cell adhesion molecule 2)
- NFE2L2 (NFE2 like bZIP transcription factor 2)
- NIPSNAP2 (nipsnap homolog 2)
- NUDT6 (nudix hydrolase 6)
- NUP155 (nucleoporin 155)
- OAT (ornithine aminotransferase)
- P2RX4 (purinergic receptor P2X 4)
- PCMTD2 (protein-L-isoaspartate (D-aspartate) O-methyltransferase domain containing 2)
- PCNX4 (pecanex 4)
- PDCD10 (programmed cell death 10)
- POLI (DNA polymerase iota)
- PPP4R3B (protein phosphatase 4 regulatory subunit 3B)
- PPWD1 (peptidylprolyl isomerase domain and WD repeat containing 1)
- PRKRA (protein activator of interferon induced protein kinase EIF2AK2)
- RGS17 (regulator of G protein signaling 17)
- RHPN1-AS1 (RHPN1 antisense RNA 1)
- RPL23AP32 (ribosomal protein L23a pseudogene 32)
- RRS1 (regulator of ribosome synthesis 1)
- SAXO6 (stabilizer of axonemal microtubules 6)
- SEC24B (SEC24 homolog B, COPII component)
- SELENOT (selenoprotein T)
- SENP2 (SUMO specific peptidase 2)
- SIAH2 (siah E3 ubiquitin protein ligase 2)
- SINHCAF (SIN3-HDAC complex associated factor)
- SLBP (stem-loop histone mRNA binding protein)
- SLC26A2 (solute carrier family 26 member 2)
- SMU1 (SMU1 DNA replication regulator and spliceosomal factor)
- SNIP1 (Smad nuclear interacting protein 1)
- SNX16 (sorting nexin 16)
- SOAT1 (sterol O-acyltransferase 1)
- SPDL1 (spindle apparatus coiled-coil protein 1)
- TAF1A (TATA-box binding protein associated factor, RNA polymerase I subunit A)
- THAP1 (THAP domain containing 1)
- TMEM135 (transmembrane protein 135)
- TMEM230 (transmembrane protein 230)
- TMEM243 (transmembrane protein 243)
- TNKS2 (tankyrase 2)
- TNRC6B (trinucleotide repeat containing adaptor 6B)
- TRAPPC13 (trafficking protein particle complex subunit 13)
- TRIM5 (tripartite motif containing 5)
- TRMT13 (tRNA methyltransferase 13)
- TTC4 (tetratricopeptide repeat domain 4)
- USP6NL (USP6 N-terminal like)
- UVRAG (UV radiation resistance associated)
- VCPKMT (valosin containing protein lysine methyltransferase)
- WDCP (WD repeat and coiled coil containing)
- WDR5B (WD repeat domain 5B)
- ZFYVE21 (zinc finger FYVE-type containing 21)
- ZNF623 (zinc finger protein 623)
